Set: CPC018 A375 6H-quercetin-10.0
Species: Homo sapiens
Database: Enrichr library LINCS L1000 Chem Pert
Set type: genes differentially expressed after treatment with a drug or compound
Resource: https://clue.io/

Up-regulated or higher (68):
ABCF2, ACO2, ADCY2, ADH5, AFF1, AMACR, ANKRD26, ANP32A, APOE, ARHGAP19, ARHGAP22, ASRGL1, ATP2A3, BHLHE40, BIRC2, BMP3, CASP1, CCL25, CD58, CD74, CDC14A, CDHR1, CRY2, DCAF11, DDB2,
DGCR6L, DOCK10, DTL, DYNC2LI1, FOXRED2, GRN, GUF1, IGFBP1, IKBKE, ITCH, ITGB3BP, JPT2, KCNJ12, KCNJ16, KIF5C, MYC, NKAPD1, NR1H2, NR2E3, NRF1, OGT, POLE2, PRPH, PTGDR, PTK2B,
PVALB, PVR, RBM15B, RSRP1, SHB, SLC27A3, SNCA, STX1A, SYNGR3, TRPM3, UBQLN2, ZNF10, ZNF839, ZNF84, ZNF93, ZNHIT1, ZNRF4, ZRSR2

Down-regulated or lower (39):
AK2, ANKRD36BP2, ARHGEF40, ARMC8, ASIC2, ATP2B1, ATP6V1D, ATXN7L1, BATF, BBS4, BMP15, CDK10, CDKL3, CEP57, CLDN11, CLN5, COG7, CTRB2, CYP1A1, DR1, DSG2, DSN1, ECEL1, ECPAS, ETV5,
GABRR2, GNAS, GPATCH3, GPX1, HTATSF1, KIAA0319L, PBX1, PPIB, PPID, PTPN13, RPIA, RPS6KA1, TFDP1, ZFAND5
